Gene list: A549 2-METHOXYESTRADIOL 10NM 24H
Species: Homo sapiens
Database: Enrichr library Sciplex Drug Perturbation Signatures 2025
Set type: genes differentially expressed after treatment with a drug or compound
Resource: https://jaspar.elixir.no/

Up-regulated or higher (498):
AARS1, ABCC1, ABLIM1, ABTB3, ACAP2, ACLY, ACSL3, ACTG1, ACTN4, ADAM17, ADCY9, ADD1, ADGRG6, AHCTF1, AHNAK2, AKAP1, AKR1B1, AKR1B10, AKR1C1, AKR1C3, ALDH1A1, ALDH3A1, ANKH, ANKRD28, ANKRD30BL,
ANXA1, ANXA2, ANXA8L1, AOPEP, AP2A1, AP2B1, ARGLU1, ARHGAP18, ARHGAP35, ARHGAP5, ARHGEF11, ARL4C, ASAP1, ATAD5, ATF7IP2, ATG9A, ATL2, ATL3, ATP1B1, ATP2B1, ATP6V0A1, ATP6V0D1, AUP1, B4GALT5, BAZ1B,
BBS9, BCAP31, BCAR3, BCAS3, BCAT2, BCL11B, BCL2L1, BCL3, BCOR, BFAR, BLVRB, BMPR1A, BPNT2, BRCA1, BRCA2, BRI3BP, CACNB4, CAP1, CAPNS1, CBX5, CCDC14, CCND3, CCS, CD151, CD320,
CD44, CD81, CDK13, CDR2, CEBPZ, CENPB, CENPE, CENPP, CEP128, CLIP2, CLPTM1, CLTC, CNNM1, CNOT4, CNTNAP3, COL5A2, COLGALT1, COQ8B, COX6B1, COX8A, CPA6, CPNE1, CPT1A, CREB1, CRTAP,
CSGALNACT1, CTNNA3, CUEDC1, CUL4B, CXADR, DBI, DCBLD2, DHCR7, DHX29, DIAPH1, DLG5, DMAC1, DNAJA1, DNAJC10, DNMT1, DNTTIP2, DOCK7, DPYSL2, DST, EAPP, ECT2, EDF1, EFL1, EI24, EIF1,
EIF3G, EIF4G3, ELAVL1, ELF2, ELMO1, ENO1, ENTREP2, EP300, EPAS1, EPHX1, ERCC1, ERCC3, ESYT2, EXO1, EXOC6B, FAF1, FAM107B, FAM120C, FAM168A, FGFR1, FGFR4, FKBP10, FLNA, FLOT1, FOXJ3,
FOXK2, FRAS1, FRMD4A, FRMD5, FTL, FUCA2, FXYD5, GALNS, GALNT1, GAPDH, GAREM1, GART, GCLM, GGH, GINS4, GJD3, GNB2, GOLGB1, GOPC, GPC1, GPC6, GPRC5A, GPX2, GRAMD1B, GRIN2B,
GSE1, GTF3C4, GTSE1, H2AC6, HACD2, HACL2, HCFC1, HDAC8, HDLBP, HEATR1, HEATR3, HNRNPDL, HNRNPH1, HNRNPR, HSD17B12, HSP90AA1, HSPA1A, HTATSF1, IBTK, ICE1, ID3, IDH1, IFT52, ILF3, INPP4A,
INTS10, IPMK, IRAK2, ITFG1, KCTD20, KCTD3, KIAA0319L, KIF1B, KIF21A, KIF2A, KIF3C, KIF5B, KMT2E, KPNB1, KRT18, KRT8, KRT81, LASP1, LDHB, LDLR, LIMS1, LIN52, LMNA, LY6E, LYRM2,
MAGT1, MAML2, MAP3K1, MAP7, MAPK1, MAVS, MBD5, MCM10, MEGF9, MESD, METAP2, MGA, MGST1, MICAL3, MINK1, MLLT10, MMP24, MORC4, MPG, MRPS23, MRPS27, MRPS35, MRTFA, MRTFB, MSH2,
MSRB3, MTCH1, MTFMT, MTRFR, MVP, MYBBP1A, MYH9, MYL12A, MYRF, NAA25, NAA50, NAMPT, NCKAP1, NCOA3, NCOA5, NCOA6, NDUFAF2, NDUFB11, NEIL3, NKAIN3, NOP14, NOP56, NOP58, NQO1, NR1H2,
NRCAM, NRF1, NSD1, NSMAF, NSUN2, NT5DC3, NUAK2, NUP107, NUP35, NUP85, OAZ1, ODR4, OSBPL10, OSGIN2, P4HB, PA2G4, PACS1, PACSIN2, PANK2, PARD3B, PARK7, PBX3, PCDH9, PCLAF, PDAP1,
PDE4B, PDE8B, PDIA6, PDLIM5, PDPR, PFN1, PHF20, PIR, PKM, PLK2, PLP2, PLPP1, POLK, POLR1A, POLR2A, POLR2L, PPP5C, PRDX1, PRKAR2A, PRKD2, PRKX, PRMT2, PROC, PRPF40A, PRRC2C,
PRSS3, PSMD3, PTBP1, PTDSS1, PTGR1, PTGS2, PTMA, PTPRA, PUF60, QPCTL, QSER1, QTMAN, R3HDM1, RAB10, RAB34, RAB3B, RABGAP1, RAD21, RAP1GAP, RB1, RBM47, RDH11, RER1, RERE, RNF130,
RNF145, RNF181, ROCK2, RPL31, RPL35A, RPL39, RPS15, RPS20, RPS6KA3, RPSA, RSPO3, RSRC1, RTN3, RTN4, S100A4, S100A6, SCAF11, SCAPER, SCARA3, SCD, SDAD1, SEC23A, SELENOI, SEPTIN9, SERINC3,
SETX, SIK3, SLC16A3, SLC19A1, SLC25A1, SLC35A4, SLC38A12, SLC38A2, SLC3A2, SLC7A11, SLC7A7, SLC9A2, SLK, SMAD3, SMAD6, SMARCC2, SMC1A, SMC6, SMIM14, SMIM29, SMURF1, SMYD4, SND1, SNRNP70, SNX17,
SOS1, SOX9, SPDL1, SPOP, SREBF1, SRP54, SRP72, SS18, SSH2, STIP1, STK38, STYXL1, SYNE2, SYNGR2, SYNM, SYT1, TAC4, TAF10, TAF2, TALDO1, TANGO6, TANK, TAX1BP1, TBCEL, TBL1XR1,
TFRC, TGFB1, THEM4, THOC2, TIAL1, TIMELESS, TKT, TLK2, TMCO1, TMEM184C, TMEM51, TMEM65, TMSB10, TMTC4, TNFAIP8, TNFRSF21, TNS3, TOP2A, TOPBP1, TP53, TP63, TPD52L1, TPI1, TPM3, TPST1,
TRAF3, TRAPPC9, TRIR, TRMT2B, TRRAP, TSPAN15, TSPAN3, TSPAN4, TTC3, TUBA1A, TUBA1B, TUBB, TULP3, TUT4, TXN2, UBAP2L, UBASH3B, UBB, UBC, UBE2R2, UBE2S, UBE3C, UBL4A, UBR4, UCHL1,
UGDH, UIMC1, USP48, USP9X, VCF1, VGLL4, VMP1, WAPL, WBP1L, WDFY1, WDHD1, WDR45, WDR89, WIPF2, XRCC5, YWHAB, ZBTB43, ZC3H15, ZC3H7A, ZFYVE28, ZNF367, ZNF480, ZNF500

Down-regulated or lower (500):
CLIP1, PPP6R2, GPATCH8, GLIS3, CA12, EPB41L1, USP33, ZNF148, FRMD3, LIPH, LAMB1, FOSL1, TMPRSS4, KDM5B, NCOA2, OXSR1, ARFGEF1, GNPTAB, CADPS2, LGALS3BP, FAM133B, NFIA, SKIC3, BICC1, NEMF,
CUL4A, CUL3, IPO9, CDC42SE2, TNRC18, BAIAP2L1, PIK3C2A, RPS6KC1, PDIA4, PLAUR, PTPN12, CDK19, SERPINA2, HGSNAT, RPL30, EVA1C, ACTN1, ATP2A2, LRMDA, HECTD1, GFPT1, RB1CC1, TFCP2, THSD7A, ANKRD44,
ANXA4, GPBP1L1, CYSTM1, CEP95, CLU, TRIM9, GGA1, MDM2, FCHSD2, PCSK6, TTC28, DENND4A, LARGE1, CP, GPCPD1, MIA2, ZFHX3, SMAD5, LRPPRC, ASPM, AFF1, DNM2, ATXN2, BABAM2, UBA6,
GLG1, RPL13A, GALNT15, DPY19L1, EPB41, SH3D19, CLASP1, PPP2R5E, ATOSA, IRS2, DIAPH2, FHIT, CCT4, LPGAT1, RPLP0, CCDC92, ST6GAL2, RPS6, LARP4, RPLP1, IPO7, TCF7L2, CPPED1, KRT7, MAGI3,
RRP12, RABEP1, ASPH, SON, WWC1, EEF1A1, ATXN1, FBXL20, RORA, CRIM1, SUPT6H, ETFA, TUBGCP2, PDE4D, NCOR2, CCDC97, DCDC2, SFTPA2, SLC71A2, PTPRK, MTA3, ADIPOR2, CFLAR, SMOC1, CTBP2,
UBE2G1, GLE1, PUM3, ARHGAP26, FRS2, PNPT1, TICRR, SRRM2, RPL7A, NCOA7, NSMCE2, FILIP1, UNC13A, RPS7, CSTPP1, RILPL1, CRY1, CACNA1D, GSR, CSE1L, MED13, CEP290, CACNA2D1, ASH1L, SHANK2,
WWP1, SEC63, SLC12A2, ZBTB20, AKAP9, MTCH2, CDC27, SRPK2, BTRC, HIP1, PTPN3, SPRED2, FGG, SLC33A1, FLNB, FTH1, GOLM1, ARHGEF28, ZCCHC7, CDKL5, TGFBR2, HOOK3, R3HDM2, PSMD8, LTBR,
WWOX, CALD1, PARP4, RAB1A, PELP1, DIP2B, PPP1CB, CPNE8, ATP9B, PPP2CB, HECTD4, CLPX, TMEM117, SEPTIN6, MACROD2, BMPR1B, INTS2, CEP112, NSD3, KYNU, SH3KBP1, MTUS1, SHTN1, THSD4, SIPA1L3,
KPNA4, DIS3L2, FTO, SPAG9, IGF2BP1, GTF3C2, FAF2, NBEA, MAN2A1, PICALM, NFATC2IP, LIMD1, PIGF, TNFRSF10D, FEZ2, OSBPL3, FN1, CARHSP1, PPP1R12B, UEVLD, AGAP1, SIDT1, ACO2, SERPINE1, RPL15,
NRG2, COMMD10, FNDC3B, INTS8, TOP6BL, RAB6A, SNX14, CHD4, NCOR1, CYP24A1, PLD5, VCP, SLC23A1, PCDHB16, MRRF, HERC1, MCU, SGCD, ITPR2, EGLN1, ARIH1, HIF1A, RAB3GAP2, FOXN3, GPRIN3,
DDX46, BRWD1, CRADD, RPL18, FANCI, NR3C1, KIDINS220, PKP4, GATAD2B, RLF, DENND1A, NEDD4, SEC31A, MED13L, MAP2K5, PCCA, RPRD2, CUX1, ATRX, SLC38A1, RBPMS, XPO7, FANCC, ARHGEF2, RSF1,
BAZ2B, KDSR, FANCD2, FOXP1, ZC3H3, SREBF2, LIMCH1, RALGAPA1, FCGBP, TXNL1, CMC2, YY1, P3H4, USP8, PMEPA1, WDR44, SNX8, RPL8, TCF12, PLD3, MPHOSPH9, COBL, RHOA, MON2, MEIS2,
WNK1, NRG1, CAMK2D, RASA2, LRRK1, SHLD2, GOT2, CMSS1, GPR39, ITGB1, DSPP, ZSWIM5, GAPVD1, ITGA3, SLC39A11, DOCK5, PARD3, RBFOX2, UTP4, TBC1D8, NRP1, VPS13D, HERC4, PTPRG, APLP2,
CDK6, TLN1, SBF2, CCT7, SEMA3C, MKLN1, NUDT19, RNF149, IMMP2L, RHPN2, SRGAP1, CUL1, ATP6V1D, SRSF4, ARRB1, GNAQ, TP53BP1, LLGL2, DHX9, TPX2, GIGYF2, LPP, IGF2BP3, KIAA1549, STIM1,
HSP90B1, USP15, RBM6, DENND4C, NINL, SLC38A10, SPECC1, CKAP5, FNBP4, ROBO1, VTA1, GCNT2, DLG1, TFPI, EXT1, RNF43, RARRES1, SIN3A, PRG2, GTF2IRD1, EHBP1, DOCK1, VKORC1L1, RPS2, ZSWIM7,
COA1, RSL1D1, XPO1, ANKIB1, ATP5MC2, AKAP8L, TP53I3, UBR2, NLN, NTS, PCGF5, PSEN1, PDE10A, ABHD2, TBL1X, ITSN2, RPS11, MAP2K4, SOCS4, SLC22A3, TRERF1, EPB41L5, YEATS2, APP, SUMO1,
PHYKPL, SLC4A7, MBTD1, XRN2, PAN3, RFX7, ITGA2, PTPRM, BRAF, SMAD2, TXNRD1, DGKD, GDNF, FAU, LTN1, CNKSR3, PTAR1, SKIL, TRIP4, TC2N, PPP4R1, LTBP1, RPL23A, ATM, KANSL1,
IGFBP4, CTDSPL, DENND5B, TMEM135, NFAT5, KDM3B, RASAL2, SRBD1, GNPNAT1, CNTN1, TACC2, GNB1, ARSD, NRDC, TANC1, ATP9A, UBXN4, RNF213, GALM, ABCC4, GABRB3, KCNT2, RANBP17, PPM1H, ROCK1,
MUC5AC, USP3, RC3H1, COMMD1, ANAPC16, UBE2D2, TNFRSF10B, KDM1A, MZF1, DYNC2LI1, DUSP16, MUC5B, NFATC3, PLEKHH2, RHOBTB1, TRIP12, RPS9, RBM20, PAPPA, GCC2, CNOT10, RIN2, NECTIN2, PTK2, ABI2,
SLC45A4, METTL16, MRPL13, BMPR2, MAP3K2, BMERB1, ERBIN, ALG13, ALG8, ITGB4, PIK3CB, CD46, MYO1D, NUMBL, SVIL, ABCC3, PDS5A, NTN4, SLC35F3, STX8, PSD3, SECISBP2L, CNTNAP3B, PRKCA, GMDS
